Set: LJP006 PC3 24H-KIN001-043-0.12
Species: Homo sapiens
Database: Enrichr library LINCS L1000 Chem Pert
Set type: genes differentially expressed after treatment with a drug or compound
Resource: https://clue.io/

Up-regulated or higher (26):
- BLNK (B cell linker)
- GRB14 (growth factor receptor bound protein 14)
- HOXC10 (homeobox C10)
- IFNAR1 (interferon alpha and beta receptor subunit 1)
- IGHM (immunoglobulin heavy constant mu)
- IL13RA2 (interleukin 13 receptor subunit alpha 2)
- IL1B (interleukin 1 beta)
- KRT15 (keratin 15)
- KRT16 (keratin 16)
- LTF (lactotransferrin)
- LYPD3 (LY6/PLAUR domain containing 3)
- MAGEA3 (MAGE family member A3)
- MAGEA6 (MAGE family member A6)
- PDZK1 (PDZ domain containing 1)
- PTPRZ1 (protein tyrosine phosphatase receptor type Z1)
- RHOB (ras homolog family member B)
- RPL37A (ribosomal protein L37a)
- SEL1L3 (SEL1L family member 3)
- SERPINE2 (serpin family E member 2)
- SLC47A1 (solute carrier family 47 member 1)
- SORBS2 (sorbin and SH3 domain containing 2)
- SPRR2B (small proline rich protein 2B)
- SSBP2 (single stranded DNA binding protein 2)
- TIPARP (TCDD inducible poly(ADP-ribose) polymerase)
- TPD52L1 (TPD52 like 1)
- VAV3 (vav guanine nucleotide exchange factor 3)

Down-regulated or lower (29):
ACTG2 AIF1 CAV1 CD163 CD44 CD47 CD93 CDKN2A CXCR4 DUSP6 EFEMP1 EIF5A FBXO21 FCGBP FSD1 GNG11 IARS2 INHBB LSM5 MAFF MECOM MSN MXRA5 PDGFRL RAB31
SLC6A14 SPP1 TCFL5 TSPAN7
